Organism: Homo sapiens
Source: CM4AI KOLF21J CRISPRi Gene Perturbation Atlas, Harmonizome

Up-regulated genes (222):
HGD, RTL5, MEP1B, SLC17A7, CAPN8, SLC22A15, ZNF436, PNPLA7, RGN, ABCB11, CLIP4, GPR146, SMIM5, DMTN, CPLX1, SPTBN5, COL11A2, ITGB8, PRR14, ADGRG3, NPIPA8, KCNC1, CFAP54, PTPRB, TDRD1,
RNF227, MAMSTR, CHRNA6, HOPX, TOM1L1, PA2G4, UBXN2B, LAMA2, ABCA6, PRB2, CACNA1F, CCDC74B, MEAF6, CPNE4, MYPN, SASH3, BMPER, EPN3, SERPINE1, VSIR, ZNF276, GIPR, SNTN, CDH10, NDUFAF7,
DDN, CHST5, DLX4, TM9SF4, GOLGA8O, STX11, TACR2, ZBTB6, FBLN5, SSC5D, RPL41, TCHH, SPATA4, APLP2, TRHR, UCP3, ZAR1L, SNAI2, BMX, ATG4A, PEAK3, TOB2, TRIM72, COL15A1, TMOD1,
TESC, CNDP1, DCST1, CYP27B1, CIMAP2, TXLNA, CD38, SLC36A2, SACK1A, CFAP90, DPRX, CLEC14A, STK31, MRPL30, TNNC2, DDX60L, NOG, NUTM2D, CH25H, EPHX4, RAB3IL1, TIMCC, OAZ3, ZNF319, WFDC1,
LRRC38, SERPINB4, CREG2, CLEC4G, IL1B, MGAM2, HBA2, PTPRC, NRIP1, MYL6B, RPL7A, SYT15, SOX2, C11orf86, HPS5, CYS1, RNF157, PAG1, MYBPHL, ASIC3, SLC22A9, PHLPP1, RAPSN, KLK5, ZNF853,
SPATA2L, UPP2, UHRF2, ZNF648, OOSP3, TERB1, NOX1, FOXN4, TENT5D, CSPP1, RGS8, AHSG, CPNE3, RPS6KA6, CBY3, SLC14A2, SPINK2, PRH2, LCP2, GAPDHS, NPC1, RASA4B, UBIAD1, RAMACL, GDPD3,
AARD, LY6S, THPO, GUCD1, PGM5, C20orf96, TMEM171, TNFSF9, HAPLN2, PCDHGA12, MYO7A, HSF2BP, TNS2, DRC1, TADA1, LMOD2, RPA4, GPX2, SIGLEC15, ANO5, WNK4, TAS1R1, CATSPERZ, C2orf78, SLC30A1,
DNAH2, OR10A2, CCK, ALKBH2, IRX1, EXD1, R3HDML, RENBP, CHAD, NLGN4X, C1orf232, COX6B2, ZFP3, RPRM, NOTCH2NLC, PRUNE2, GOLPH3L, SPX, LY6G5C, MORC2, ACOT12, MAPK11, GLYATL1B, ACRBP, OPLAH,
CLCN1, FETUB, RHCE, FGF9, CBLN3, KCNK15, FMO2, LGR6, ERN2, ADAP1, CTF1, OR9H1, FAM43B, LMOD3, BSND, PNMA8C, CACNG2, MAPKBP1, SLC45A1, HSBP1L1, GRIN1, DSC3

Silenced gene: MAP1LC3C
